CPC009 HCC515 6H-BRD-K03857568-10.0
Homo sapiens, Enrichr library LINCS L1000 Chem Pert

Set type: genes differentially expressed after treatment with a drug or compound
Resource: https://clue.io/

Up-regulated or higher (23):
- ACTL8 (actin like 8)
- AMDHD2 (amidohydrolase domain containing 2)
- AMOT (angiomotin)
- AOAH (acyloxyacyl hydrolase)
- CAPRIN1 (cell cycle associated protein 1)
- CD44 (CD44 molecule (IN blood group))
- CD93 (CD93 molecule)
- CDHR1 (cadherin related family member 1)
- CNOT8 (CCR4-NOT transcription complex subunit 8)
- COPZ2 (coat protein complex I subunit zeta 2)
- DDX19A (DEAD-box helicase 19A)
- DICER1 (dicer 1, ribonuclease III)
- ERLIN1 (ER lipid raft associated 1)
- HSPH1 (heat shock protein family H (Hsp110) member 1)
- IER3IP1 (immediate early response 3 interacting protein 1)
- IGHM (immunoglobulin heavy constant mu)
- IVD (isovaleryl-CoA dehydrogenase)
- KLHL21 (kelch like family member 21)
- MELK (maternal embryonic leucine zipper kinase)
- PTK2B (protein tyrosine kinase 2 beta)
- RAC2 (Rac family small GTPase 2)
- SYNGR3 (synaptogyrin 3)
- ZNF586 (zinc finger protein 586)

Down-regulated or lower (24):
- AKAP13 (A-kinase anchoring protein 13)
- CALM1 (calmodulin 1)
- ARHGAP25 (Rho GTPase activating protein 25)
- ASPN (asporin)
- ARPC2 (actin related protein 2/3 complex subunit 2)
- CLCNKB (chloride voltage-gated channel Kb)
- CAT (catalase)
- AURKA (aurora kinase A)
- UTP25 (UTP25 small subunit processome component)
- SOX11 (SRY-box transcription factor 11)
- GFAP (glial fibrillary acidic protein)
- GAPDH (glyceraldehyde-3-phosphate dehydrogenase)
- DTNA (dystrobrevin alpha)
- DNAI2 (dynein axonemal intermediate chain 2)
- AP1M2 (adaptor related protein complex 1 subunit mu 2)
- HTR3A (5-hydroxytryptamine receptor 3A)
- HAVCR1 (hepatitis A virus cellular receptor 1)
- CREB3L1 (cAMP responsive element binding protein 3 like 1)
- OR7C1 (olfactory receptor family 7 subfamily C member 1)
- ABCA6 (ATP binding cassette subfamily A member 6)
- ZNF862 (zinc finger protein 862)
- RIMS2 (regulating synaptic membrane exocytosis 2)
- ATG9A (autophagy related 9A)
- NQO2 (N-ribosyldihydronicotinamide:quinone dehydrogenase 2)
